# Posaconazole_SW 900

Organism: Homo sapiens
Source: Harmonizome dataset Tahoe Therapeutics Tahoe 100M Perturbation Atlas
Set type: drug perturbation
Association: gene-drug perturbation associations by differential expression of gene following drug perturbation
Measurement: gene expression by RNA-seq

Posaconazole perturbation in SW 900 cell line (Tahoe Therapeutics)

Increased expression (100):
- NDRG1 (N-myc downstream regulated 1)
- PTGS2 (prostaglandin-endoperoxide synthase 2)
- GBE1 (1,4-alpha-glucan branching enzyme 1)
- NAMPT (nicotinamide phosphoribosyltransferase)
- FNDC3B (fibronectin type III domain containing 3B)
- PLOD2 (procollagen-lysine,2-oxoglutarate 5-dioxygenase 2)
- TRIO (trio Rho guanine nucleotide exchange factor)
- CD109 (CD109 molecule)
- FAM13A (family with sequence similarity 13 member A)
- ASPH (aspartate beta-hydroxylase)
- AHR (aryl hydrocarbon receptor)
- PRELID2 (PRELI domain containing 2)
- SPTBN1 (spectrin beta, non-erythrocytic 1)
- MYH9 (myosin heavy chain 9)
- GLUL (glutamate-ammonia ligase)
- RUNX2 (RUNX family transcription factor 2)
- DST (dystonin)
- PLIN2 (perilipin 2)
- CENPF (centromere protein F)
- TXNRD1 (thioredoxin reductase 1)
- STC2 (stanniocalcin 2)
- SEC23A (SEC23 homolog A, COPII component)
- HNRNPA2B1 (heterogeneous nuclear ribonucleoprotein A2/B1)
- P4HA1 (prolyl 4-hydroxylase subunit alpha 1)
- FTH1 (ferritin heavy chain 1)
- UBR5 (ubiquitin protein ligase E3 component n-recognin 5)
- RICTOR (RPTOR independent companion of MTOR complex 2)
- NRIP1 (nuclear receptor interacting protein 1)
- OGA (O-GlcNAcase)
- SCD (stearoyl-CoA desaturase)
- DOCK5 (dedicator of cytokinesis 5)
- ABCA1 (ATP binding cassette subfamily A member 1)
- NRP1 (neuropilin 1)
- KMT2C (lysine methyltransferase 2C)
- ZNF292 (zinc finger protein 292)
- LIFR (LIF receptor subunit alpha)
- CTBP2 (C-terminal binding protein 2)
- ESYT2 (extended synaptotagmin 2)
- SLC20A1 (solute carrier family 20 member 1)
- TTC3 (tetratricopeptide repeat domain 3)
- SFTPA2 (surfactant protein A2)
- TPR (translocated promoter region, nuclear basket protein)
- TPM3 (tropomyosin 3)
- GPC6 (glypican 6)
- DCBLD2 (discoidin, CUB and LCCL domain containing 2)
- HSP90AB1 (heat shock protein 90 alpha family class B member 1)
- ERO1A (endoplasmic reticulum oxidoreductase 1 alpha)
- HMGB3 (high mobility group box 3)
- SMOX (spermine oxidase)
- WAC (WW domain containing adaptor with coiled-coil)
- PHLDA1 (pleckstrin homology like domain family A member 1)
- VEGFC (vascular endothelial growth factor C)
- APLP2 (amyloid beta precursor like protein 2)
- COPA (coat protein complex I subunit alpha)
- AFDN (afadin, adherens junction formation factor)
- ERBIN (erbb2 interacting protein)
- GRB10 (growth factor receptor bound protein 10)
- SF3B1 (splicing factor 3b subunit 1)
- TBC1D22A (TBC1 domain family member 22A)
- LRBA (LPS responsive beige-like anchor protein)
- HPCAL1 (hippocalcin like 1)
- FRYL (FRY like transcription coactivator)
- CDC73 (cell division cycle 73)
- UBA6 (ubiquitin like modifier activating enzyme 6)
- CTNNB1 (catenin beta 1)
- PPFIBP1 (PPFIB scaffold protein 1)
- SUCO (SUN domain containing ossification factor)
- NPC1 (NPC intracellular cholesterol transporter 1)
- SLTM (SAFB like transcription modulator)
- ELL2 (elongation factor for RNA polymerase II 2)
- PDIA6 (protein disulfide isomerase family A member 6)
- TIPARP (TCDD inducible poly(ADP-ribose) polymerase)
- ITGA1 (integrin subunit alpha 1)
- ARHGAP35 (Rho GTPase activating protein 35)
- HMGCS1 (3-hydroxy-3-methylglutaryl-CoA synthase 1)
- BIRC6 (baculoviral IAP repeat containing 6)
- ERRFI1 (ERBB receptor feedback inhibitor 1)
- TNKS (tankyrase)
- USP9X (ubiquitin specific peptidase 9 X-linked)
- BNIP3 (BCL2 interacting protein 3)
- MKI67 (marker of proliferation Ki-67)
- YWHAZ (tyrosine 3-monooxygenase/tryptophan 5-monooxygenase activation protein zeta)
- USP34 (ubiquitin specific peptidase 34)
- NPM1 (nucleophosmin 1)
- BNIP3L (BCL2 interacting protein 3 like)
- SPRED2 (sprouty related EVH1 domain containing 2)
- SRRM2 (serine/arginine repetitive matrix 2)
- LDHA (lactate dehydrogenase A)
- GFPT1 (glutamine--fructose-6-phosphate transaminase 1)
- SOD2 (superoxide dismutase 2)
- PTPN12 (protein tyrosine phosphatase non-receptor type 12)
- YME1L1 (YME1 like 1 ATPase)
- ARRDC3 (arrestin domain containing 3)
- NBAS (NBAS subunit of NRZ tethering complex)
- ADD3 (adducin 3)
- HIVEP2 (HIVEP zinc finger 2)
- PDE8A (phosphodiesterase 8A)
- WDR26 (WD repeat domain 26)
- HIPK2 (homeodomain interacting protein kinase 2)
- FBXO32 (F-box protein 32)

Decreased expression (100):
GAPDH PTMA HSPA5 HSP90B1 NRG1 TPT1 HLA-B MT2A CYP1B1 S100A6 VIM RPS6 CXCL8 IER3 ACTG1 S100A10 RPS24 TMSB10 HSP90AA1 RPS8 VCL RPS29 RPS19 RPL9 TFPI2
RPLP2 RPLP1 RPL38 RPL26 RPL28 LMNA B2M LOC102724023 RPL8 RPS21 TM4SF1 RPL34 RPS25 RPL31 RPL12 SLC25A37 HMGA2 S100A9 RPS11 FTL RPL37A RPS27 SOX4 TMSB4X RPS16
RPL36A ASTN2 RPS15 POTEF TMEM165 RPS27A RPL32 MAP4K5 EIF5B RBM25 CD63 CTSD RPL35A HMGB1 SEPTIN7 PNRC1 CHCHD2 VDAC1 PALLD RPL19 RPLP0 RPL37 RPS23 SNAPC1 AHNAK
PITPNC1 HM13 MX2 CCND1 YWHAB RPS28 P4HA2 MYL12A FAF2 CXCL3 INTS6 RPS5 MTDH TMEM263 TOMM20 SDC4 LY6E TMED9 ASH1L DUSP6 SF3B2 FAU EXT1 VTI1A DSTN
